Set: CPC006 SNUC4 6H-BRD-K25737009-40.0
Species: Homo sapiens
Database: Enrichr library LINCS L1000 Chem Pert
Set type: genes differentially expressed after treatment with a drug or compound
Resource: https://clue.io/

Up-regulated or higher (103):
AAK1, ACSL1, ACTB, ADCK2, ADH5, AGL, AKAP13, AMPH, ANKRD6, APEH, APMAP, ARIH2, ASB4, ASRGL1, ATF2, ATG9A, ATP2B1, ATP5F1D, BAP1, BAX, BLK, BRD3OS, C5, CALM1, CAPZA2,
CCDC106, CCHCR1, CCL18, CCL25, CCND2, CD24, CD244, CDC14B, CEP76, CFH, CHD1L, COL4A3, COQ8B, CREB1, CREB3L1, CRYGA, CRYGB, CRYGC, CSNK1A1, CYSLTR2, DDX31, DLEC1, DNAH9, DOCK6, DYNC2LI1,
ECD, EIF2B3, ENPP1, EPHA3, ERLIN1, FBXO9, FOXRED2, FSD1, GCAT, GLP2R, HDC, HDGFL3, HEMK1, HIGD2A, HLA-C, HLA-DRA, IFNA2, IL16, ITGB5, ITGB6, ITIH3, KBTBD2, KCNF1, KIF15, KIF5C,
KIR3DL1, LSM14A, MARS1, MFNG, MVB12B, MYCBP2, NPAS1, NPAS2, NRCAM, NRG1, OGFRL1, PAX4, PHGDH, PHKB, PLCE1, PNLIPRP1, PPARG, PRKAG2, PSMD9, PTPRC, TCERG1, TMEM230, TRIM13, UBE2C, UBQLN2,
VAPB, WASHC3, XPNPEP2

Down-regulated or lower (59):
- ACTL7A (actin like 7A)
- ADAMTS7 (ADAM metallopeptidase with thrombospondin type 1 motif 7)
- ADO (2-aminoethanethiol dioxygenase)
- APOC4 (apolipoprotein C4)
- ARAP2 (ArfGAP with RhoGAP domain, ankyrin repeat and PH domain 2)
- ARHGAP35 (Rho GTPase activating protein 35)
- ATP6V1E1 (ATPase H+ transporting V1 subunit E1)
- BAMBI (BMP and activin membrane bound inhibitor)
- CALR (calreticulin)
- CCNL2 (cyclin L2)
- CCT8L2 (chaperonin containing TCP1 subunit 8 like 2)
- CCZ1 (CCZ1 vacuolar protein trafficking and biogenesis associated)
- CDC25B (cell division cycle 25B)
- CDC5L (cell division cycle 5 like)
- CEP68 (centrosomal protein 68)
- CEP97 (centrosomal protein 97)
- CHD3 (chromodomain helicase DNA binding protein 3)
- CHD5 (chromodomain helicase DNA binding protein 5)
- COPB2 (coat protein complex I subunit beta 2)
- CRB1 (crumbs cell polarity complex component 1)
- CTSD (cathepsin D)
- CYP1A1 (cytochrome P450 family 1 subfamily A member 1)
- DCUN1D4 (defective in cullin neddylation 1 domain containing 4)
- DEXI (Dexi homolog)
- DSP (desmoplakin)
- ELK4 (ETS transcription factor ELK4)
- ENSA (endosulfine alpha)
- EPRS1 (glutamyl-prolyl-tRNA synthetase 1)
- EYA2 (EYA transcriptional coactivator and phosphatase 2)
- FAM53B (family with sequence similarity 53 member B)
- FGFR3 (fibroblast growth factor receptor 3)
- FKBP4 (FKBP prolyl isomerase 4)
- FLJ11292
- FOXG1 (forkhead box G1)
- GRIP2 (glutamate receptor interacting protein 2)
- GZMK (granzyme K)
- IDH2 (isocitrate dehydrogenase (NADP(+)) 2)
- IFT74 (intraflagellar transport 74)
- IFT81 (intraflagellar transport 81)
- KCND2 (potassium voltage-gated channel subfamily D member 2)
- KDELR2 (KDEL endoplasmic reticulum protein retention receptor 2)
- KLHL23 (kelch like family member 23)
- LAMB4 (laminin subunit beta 4)
- LMF2 (lipase maturation factor 2)
- MAPKAPK2 (MAPK activated protein kinase 2)
- MIA2 (MIA SH3 domain ER export factor 2)
- MTMR8 (myotubularin related protein 8)
- NR2E1 (nuclear receptor subfamily 2 group E member 1)
- NTRK2 (neurotrophic receptor tyrosine kinase 2)
- OPRM1 (opioid receptor mu 1)
- OR1D2 (olfactory receptor family 1 subfamily D member 2)
- PIP4K2C (phosphatidylinositol-5-phosphate 4-kinase type 2 gamma)
- PTK2 (protein tyrosine kinase 2)
- SLC26A1 (solute carrier family 26 member 1)
- SOX11 (SRY-box transcription factor 11)
- SPATA6 (spermatogenesis associated 6)
- TMT1A (thiol methyltransferase 1A)
- UBE2L6 (ubiquitin conjugating enzyme E2 L6)
- ULK2 (unc-51 like autophagy activating kinase 2)
